Organism: Homo sapiens
Source: KnockTF
Method: differential expression after knockdown or knockout of a transcription factor or cofactor; direction is not given

Most changed genes, in the source's order (500):
SERPINA1, ALB, NGEF, GPC3, ANKRD44, FGA, IGF2, CELP, WWC1, OR52N2, SOX13, XKR9, SGCB, GALNT17, ZNF516, GZMB, KRT17, PACRG, GNAL, COL4A3, PEX11A, NPAS2, SLC45A2, HAPLN4, ITGA3,
SLC17A9, FSCN3, BOLL, SNORA71B, SCAMP5, LOC100129138, HPGDS, NOD2, COL10A1, PRKCG, ZNF793, FNDC5, ALDH3A2, COL23A1, NBEA, GRM7, NEU4, ZNF763, LPAR6, CX3CR1, CXXC1P1, C12orf75, ITGA10, PCDHGA9, CCDC110,
KLF8, FGF8, S1PR4, CMKLR1, LOC100128398, KDM4C, HIGD2B, NECTIN1, NAALADL2, SELENOV, LAT2, DNAAF11, LYPD5, IRS1, TP53TG3B, TRIML2, CRYGN, RAX, PDE1C, IZUMO2, TBC1D16, PDGFRB, DPPA4, MAL2, NLRC4,
MACROH2A2, ACOT2, SIK1, FSIP1, TMPRSS15, SLC6A1, ZNF415, GIMAP8, ATL1, LOC100288123, PHKG1, LOC100130950, SLAMF9, SLC4A4, RNF183, MIP, SLC25A27, CD300C, MPZL2, ANO1, PRSS3, RASGRF1, LIPA, SLC26A7, RGPD8,
OR52A1, H1-5, MYCT1, FAM81B, A2M, BMAL2, EML6, RNF112, ERN2, ANK2, AZGP1, SPMIP5, KLRK1, MTRNR2L8, EYA4, PDE5A, JAM3, PRTG, DPEP1, MAGEB3, ACSM5, IYD, CALCRL, ATP8B1, CD209,
SPEF1, GBP1, DNAI7, BCL11A, MAGEB4, ARHGAP40, PCSK2, LIF, ZFHX2, DDX60, AKNAD1, FBLN2, FHIP1A, TMEM184A, TDRD12, ALX1, KCNE1, AHNAK2, PDCD1, LOC344967, TSSK2, SLEAR, LOXL2, LOC613038, PPARG,
EPS8L3, MLC1, CFHR3, ARHGEF37, SLC4A5, MS4A13, ITGAL, DOCK10, AOX1, ENAH, MYO3A, CCNB3, PGPEP1L, FBXO15, DCDC1, GPR137C, SULT1C4, AEBP1, IL17RE, HOMER2, ADAD2, PARP8, SLIT1, ARHGEF35, FGG,
SLC14A1, RASL10B, CNTNAP4, MYO10, FMOD, LOXL1, APOC2, ESRP2, COBL, DLGAP3, CAMK2D, SLC5A12, PRKCE, ATP8B5P, LPA, PLPP4, TAS2R19, TNF, LOC284344, NXF3, TRAF3IP3, ABCC2, MYL7, HIPK4, FAM78B,
FGD5, SATB1, MGAM, PLSCR2, FARP1, ALG1L2, IGSF5, KRT79, USHBP1, RPL21P28, NCF2, RRAGD, LAMC3, TIE1, ATP2B3, PCSK5, GALNTL5, HOXC11, GNMT, EDA2R, OIT3, MTTP, FRMD6, TNFRSF11A, PRDM16,
FAM171B, ZNF827, ZIC1, RSPH10B, SLC7A3, WDR72, GLIS1, LRRN4CL, C2CD4C, OR1F2P, TRIM40, DCAF8L1, RTL1, LIM2, CHRNB4, N4BP2L1, DNAAF8, BCL2A1, PLAC8L1, H1-1, IRX4, GBP4, MFSD2A, NBPF15, NXN,
MIAT, CIDEC, RAPGEF4, VSNL1, FAM170B, PLIN4, ZNF568, SPINK5, BCHE, H1-7, CA9, SEMA3C, ADCY2, IL12RB1, BMP7, TSHZ3, SARDH, CCDC87, CIMAP1C, C14orf180, OR6A2, POU3F1, ZNF682, TMEM105, SPIB,
ANKAR, ZNF709, ZNF385D, PNPLA3, COX7B2, CLEC3B, TMEM132B, EPS8, RSPH10B2, PLPP3, GPR50, FST, ABCC6P2, ATP8A1, FRMPD2, ADRB1, CD5L, HAL, ST8SIA5, AADAT, CLDN16, PTPN14, ARSL, LRRN2, ZNF483,
CCDC149, NLRP10, RP1L1, SBSN, GCNT1, TAS2R31, GNAO1, POPDC2, PCDHGA7, LY86-AS1, GNA15, SECTM1, BOLA1, ACP3, FANK1, MMRN2, TMC4, PRSS53, NOTCH3, SAMD14, CALD1, CORIN, ACTC1, CXorf58, MSC,
CAPN8, ATP2A1, PLVAP, ALPL, CYP19A1, COLQ, RRAD, DENND2D, CCDC13, ZNF491, MSR1, SULT2B1, GEM, PARD6G, SH2D1A, KIAA1671, TRIM74, CRISP3, AFF2, KCNJ4, PLXNA2, MEI1, SCN5A, CNIH2, CHRNA10,
LRRC36, SENP8, WFS1, RSPH4A, ADAMTS7, FBN3, FREM1, ALOX12B, DNAH17, ABCC3, MN1, FBXW10B, APOA2, ADCY10, RAB25, TMEM132A, RAMP1, LRRN3, LY6G5C, CYS1, PTX3, SCG5, MYO1H, SP5, SGCE,
PGC, MOGAT3, ATP10D, BMP10, TULP2, ZNF578, TEKT5, PRRG2, MMP1, CEACAM1, ADCY6, ABR, DPY19L2, TMEM40, LOC642929, LGALS13, TMEM42, GABBR2, FGR, ARHGAP44, CLCA1, CTNNA2, GUCY2C, DDX43, IGSF9B,
IMPG2, CADPS2, MYBPC2, OSM, SEZ6L, NINL, RUNDC3B, APC2, XPNPEP2, POF1B, SOX4, AMELX, IL1B, FLRT1, PRAM1, CYP27A1, CAPN11, RNF144B, STAMBPL1, TRPC3, FITM1, PADI3, SYPL2, XCL1, KCNN3,
UNC80, ESPNL, C20orf144, RBM46, HSPB8, RBMS1, KCNJ16, FGF18, ZBTB8A, RSPH1, CFAP157, GABRB1, ENPP6, LRFN5, SLC18A2, SOAT2, EVPL, GSDMA, CA7, PARM1, ALCAM, ZC3H12D, TMEM151A, ZSCAN4, ADIPOQ,
UTS2R, TMIE, PCBP3, SLIT3, CLCN1, NWD1, POTEF, ZFP28, MEIG1, PSORS1C1, FRG2, LOC647323, PLCXD2, INMT, SLC67A1-AS, TBC1D3B, OR2AG1, CLEC4M, KLF5, CGB2, PKD2, IL5RA, XAF1, ANKRD6, TMPRSS9,
LAIR1, CALCA, RUNDC3A, IFFO2, HLA-DOB, GREB1, CD4, H1-0, TMSB15B, PKHD1L1, H4C2, UPB1, ABCA4, COL6A6, HSD11B1, CNGA4, RDH12, FAM161A, ZNF667, COL5A2, ESRP1, IL1RAP, CEP152, TRPC2, TGFB2

Perturbed factor: E4F1 (DataSet_04_007)
